Organism: Homo sapiens
Source: Enrichr library L1000 Kinase and GPCR Perturbations
Set type: genes differentially expressed after knockdown, knockout, mutation or overexpression of the named gene
Resource: https://clue.io/

Up-regulated or higher (300):
ABCC5 ACP1 ACTR5 ADO AHNAK AIM2 AKAP11 ALDH3B2 ALMS1 ALPK1 ALX4 ANP32A-IT1 APBB3 APC ARB2A ARID3A ARR3 ASTN2 ATG4B ATP2C2 ATXN7L1 AURKC BICDL1 BIN3-IT1 C1orf216
C22orf31 C8orf44 CACNA1B CASP10 CASP2 CCDC25 CCIN CCND1 CCT8L2 CDADC1 CDC40 CDH4 CDK12 CDK20 CELF1 CFAP410 CFAP44 CHML CHPF CNOT6 COPA COPS8 COQ6 COQ7 CORO1A
CPB1 CPLX2 CROCCP3 CSNK1G2 CYB5B CYRIB CYTH4 DAZAP1 DCAF15 DCAF17 DCAF4 DCHS2 DENR DHRS12 DMPK DNAAF2 DNAH7 DNAJC13 DOHH DPF3 DPP3 DPY19L2P2 DSTYK DTNA DUX4L8
E2F2 ELL ELP6 ENOSF1 ENTREP2 EPCIP ERBIN ERC1 ETV2 EVC FAIM2 FAM193A FBXL12 FBXL8 FLAD1 FLJ42627 FNDC11 FRK FRS2 FZD8 GH1 GK2 GOLGB1 GPER1 GPRASP3
GRK6 GSDMD GTF2E2 GUCY1B2 H2AC15 H6PD HIBCH HMCES HMG20B HMGCR HRH2 HS3ST1 HSD17B3 HTR3A IDUA IGLV6-57 IL12RB1 IMPA1 INPP5E INTS3 IREB2 ISL1 ITSN2 IZUMO4 KANSL1L
KCTD3 KLHL12 KLHL26 LARP7 LAS1L LATS1 LBX1 LFNG LINC01963 LMF2 LOC254896 LOC729799 LPAR2 LY96 LYPLA1 MACF1 MAGEL2 MAGI1 MAPK3 MAPK4 MAPRE2 MAPRE3 MARCHF2 MC5R MEF2C
MEF2D METTL5 MINDY3 MRM1 MRPS18C MSRA MTIF2 MTUS2 MUL1 MYCBP2 MYH7B NACA2 NAGA NAT8B NCOA2 NEK4 NOLC1 NOX1 NR2C1 NR3C1 NR4A1 OGFOD2 OR2S2 OR7C1 OTOF
OVOL1 PAH PARP6 PASK PCDH9 PCDHA5 PCDHGA8 PEX16 PFKL PIN1P1 PKD2 PKNOX1 PLA2G6 PPARA PPP6R2 PRB3 PRDM10 PRM2 PRMT2 PRX PSD4 PSMD6 PWP2 RAB40C RACK1
RAD17 RALGAPA1 RARA RARB RASSF4 RASSF8 RBM25 RBM34 REEP1 RGL1 RGP1 RIOK2 RMDN1 RNASE3 RNASEH1 RPAP2 RPL17 RPL36AL RSL24D1 RUNX1 RXFP3 SAP30L SBF1 SCAMP1 SCN2B
SEMA4G SI SIKE1 SIPA1L3 SIRT3 SIRT4 SLC11A1 SLC13A1 SLC25A14 SLC25A32 SLC2A11 SND1-IT1 SON SOX11 SPIN2A SPRYD7 ST18 STRAP STRN3 STXBP3 SUZ12P1 TAOK3 TAS2R13 TCIRG1 THOC1
TKFC TMA16 TMED7 TMEM238L TMPRSS5 TREH TRIM23 TRIM52 TRMU TRPC2 TSPAN32 TTC4 TTLL5 TUB TUBB4A TULP1 UBA5 UBE3A UBQLN4 UBXN2B URB1 USP34 USP9X VAMP7 VENTXP1
VPS13A WDR44 WDR45B WIF1 WIZ WNT7A XPNPEP3 YEATS2 ZBP1 ZBTB40 ZBTB7B ZC3H7B ZCCHC4 ZER1 ZFC3H1 ZKSCAN8 ZNF224 ZNF329 ZNF480 ZNF518A ZNF556 ZNF609 ZNF749 ZNF839 ZSCAN5A

Down-regulated or lower (300):
ABRAXAS2, ADM, AGTR2, ANKHD1, ANKRD40CL, APOL6, ARFGAP1, ARHGAP45, ARID1A, ARMH3, ARSB, ASIC4, ATF7, B3GALT5, BCAM, BET1L, BIRC5, BMP15, BMP7, BORCS6, BRD1, BRMS1, BSN, BTC, BTF3P11,
BUB1, C1QTNF1, CACNA2D1, CACNG1, CALM3, CAPN2, CASC3, CBLB, CCDC40, CCDC9, CCN2, CCRL2, CDC25A, CDC7, CDK2AP1, CDK5RAP1, CEBPG, CENPA, CERS2, CHKA, CHRNA4, CHRNA9, CHST3, CHTOP, CHUK,
CIITA, CLSPN, CNPY2, COA4, COL19A1, COX10, CRHR2, CRYGC, CST8, CYB561D2, CYB5R3, CYP7B1, DBNDD1, DCAF1, DCTPP1, DDX19A, DDX31, DDX47, DELEC1, DIPK1A, DLX4, DMP1, DPH2, DPH5, DUS2,
EEF1G, EFCAB14, EGR3, ENAH, EPN2, ERGIC3, ERMAP, EXOSC2, FADS1, FADS2, FAM204A, FAM86C1P, FASLG, FASTKD4, FAU, FBXW10B, FGF16, FOXM1, FOXP3, FPR3, FRG1, GABRA4, GAD2, GDF11, GGCX,
GLRA1, GNA14, GNAT2, GNAT3, GOLIM4, GPR25, GPR31, GRID2, GTF3C2, GZMM, H4C13, HAND1, HCG4B, HCN2, HCRTR1, HEATR1, HFE, HILPDA, HJURP, HMGXB3, HOXB13, HROB, HS3ST3B1, HSD17B14, HTATSF1,
IKZF4, IL3, IL4, INPP5B, INTS7, ITGB5, ITIH5, JPT2, KCNA1, KCNF1, KCNK7, KHDRBS1, KIAA0040, KIAA0408, KIF15, KIF1C, KIF2C, KISS1, KRT84, KRTAP2-4, LDB1, LEFTY2, LGALS13, LGR5, LIMK1,
LMO1, LRRC8E, LRRTM4, LSM2, MAGEB4, MAGEC3, MAGOHB, MAP4, MBIP, MBOAT7, MED12, MED21, MELTF, MEN1, MIR622, MKI67, MKRN3, MMP19, MRPL11, MRPL17, MRPL58, MRPL9, MRPS14, MUC3A, MYOZ3,
NAA11, NCAPH, NCKAP1, NCLN, NEDD9, NEK2, NHLH2, NOP56, NR2E3, NRXN3, NUP88, NUP93, OAS1, OR1A1, OR2J3, OR5I1, OTOR, PAGR1, PBOV1, PCDHGA11, PDE11A, PDE12, PDX1, PHKA1, PHKG1,
PHLPP2, PIWIL2, PKD2L2, PKMYT1, PLD2, PLOD3, PLPP3, PNP, POLA2, POLDIP3, POLR2C, POLR2L, POU3F4, PPBPP2, PPP1R1A, PPP2R2D, PRIM1, PROSER1, PTCD1, PTTG1, PYY2, RAB7A, RBL1, RBM22, RERGL,
RHBG, RIPPLY3, ROBO4, RPL14, RPL7A, RPLP1, RPS10, RPS6KA6, RS1, RUNX2, SCUBE3, SEMA3E, SH3GL3, SIGLEC7, SINHCAF, SIX5, SLC16A3, SLC35A1, SLC38A2, SLC39A1, SLC5A4, SLC6A16, SMG7-AS1, SMYD5, SNAPC5,
SNTB2, SOCS3, SPAM1, SPATA6L, SPMAP2, SPTA1, SRBD1, STEAP1, STUM, TAAR2, TAS2R3, TCF7L1, TCP10L3, TECTA, TESPA1, TEX15, TFPI2, TGFA, TIAL1, TIMM10B, TIMM9, TKT, TMC7, TOMM70, TOP3A,
TOR1B, TP53BP2, TRAPPC3, TROAP, TRPM8, TUBB1, U2AF2, UBE2E1, UCP2, ULBP1, UMPS, USP49, VAPB, WASL, WDR74, XRCC1, YOD1, ZDHHC7, ZNF154, ZNF239, ZNF35, ZNF395, ZNF549, ZNF701, ZNRD2

Gene set: HRH1 knockdown 96h A549
